# CRCGN014_HEPG2_24H:E11

Organism: Homo sapiens
Source: Harmonizome dataset Carcinogenome Chemical Perturbation Carcinogenicity Signatures
Set type: small molecule perturbation
Association: gene-small molecule perturbation associations by differential expression of gene following small molecule perturbation
Measurement: gene expression by L1000 assay

dehydroisoandosterone 40.0 um perturbation at 24 h in HEPG2 (Carcinogenome)

Increased expression (19):
CXCL2, ABCC5, E2F2, INPP4B, ALDOC, MSRA, LYN, LCN2, P4HTM, CXCR4, MICALL1, NUDT9, TBC1D31, CRTAP, NSDHL, TREM1, MTERF3, PNPLA3, FDFT1

Decreased expression (17):
CD320 ST6GALNAC2 ZDHHC6 DSG2 ABL1 HSD17B11 CASP7 GNAS RFC2 SLC35F2 SUPV3L1 PKIG ATP6V1D RHEB CST2 PPOX FBXL12
